BF-95-KA82_1uM
Homo sapiens, Harmonizome dataset NIBR DRUG-seq U2OS MoA Box Gene Expression Profiles

Dose=1uM, SOAT-1 inhibitor (Novartis)

Set type: drug perturbation
Association: gene-drug perturbation associations by differential expression of gene following drug perturbation
Measurement: gene expression by RNA-seq

Increased expression (1):
- RRM2 (ribonucleotide reductase regulatory subunit M2)
